# CPC019 A375 6H-BRD-K89451433-10.0

Organism: Homo sapiens
Source: Enrichr library LINCS L1000 Chem Pert
Set type: genes differentially expressed after treatment with a drug or compound
Resource: https://clue.io/

Up-regulated or higher (51):
- CFLAR (CASP8 and FADD like apoptosis regulator)
- AKT1 (AKT serine/threonine kinase 1)
- CYLD (CYLD lysine 63 deubiquitinase)
- PLS1 (plastin 1)
- NR0B2 (nuclear receptor subfamily 0 group B member 2)
- JMJD7 (jumonji domain containing 7)
- CENPN (centromere protein N)
- EPM2A (EPM2A glucan phosphatase, laforin)
- RSU1 (Ras suppressor protein 1)
- CD8B (CD8 subunit beta)
- GLP2R (glucagon like peptide 2 receptor)
- C5 (complement C5)
- CD80 (CD80 molecule)
- REX1BD (required for excision 1-B domain containing)
- RPA2 (replication protein A2)
- ALDH4A1 (aldehyde dehydrogenase 4 family member A1)
- DHRS2 (dehydrogenase/reductase 2)
- LOX (lysyl oxidase)
- IL22RA1 (interleukin 22 receptor subunit alpha 1)
- CACYBP (calcyclin binding protein)
- COPZ2 (coat protein complex I subunit zeta 2)
- CRY2 (cryptochrome circadian regulator 2)
- CCDC144A (coiled-coil domain containing 144A)
- ATF1 (activating transcription factor 1)
- GPATCH1 (G-patch domain containing 1)
- RRAGA (Ras related GTP binding A)
- KIF5C (kinesin family member 5C)
- APPBP2 (amyloid beta precursor protein binding protein 2)
- ADM (adrenomedullin)
- RBM6 (RNA binding motif protein 6)
- ABCB6 (ATP binding cassette subfamily B member 6 (LAN blood group))
- ALOX5AP (arachidonate 5-lipoxygenase activating protein)
- BCKDK (branched chain keto acid dehydrogenase kinase)
- DLEC1 (DLEC1 cilia and flagella associated protein)
- YIPF1 (Yip1 domain family member 1)
- CYP4B1 (cytochrome P450 family 4 subfamily B member 1)
- FSHB (follicle stimulating hormone subunit beta)
- VAV3 (vav guanine nucleotide exchange factor 3)
- MNAT1 (MNAT1 component of CDK activating kinase)
- CORO1A (coronin 1A)
- ABCA6 (ATP binding cassette subfamily A member 6)
- HNRNPH3 (heterogeneous nuclear ribonucleoprotein H3)
- ARFGAP1 (ARF GTPase activating protein 1)
- AURKA (aurora kinase A)
- ATXN7L1 (ataxin 7 like 1)
- IGFBP1 (insulin like growth factor binding protein 1)
- CHMP4A (charged multivesicular body protein 4A)
- BMP3 (bone morphogenetic protein 3)
- SKP1 (S-phase kinase associated protein 1)
- DBH (dopamine beta-hydroxylase)
- AKAP13 (A-kinase anchoring protein 13)

Down-regulated or lower (11):
ATP2B2, C1orf35, CYP51A1, DTNA, ECEL1, HLA-DMA, LOC220594, PRKAR1A, RRP1B, RUVBL1, ZZEF1
